# Genes Down-Regulated In Expression In Cortex Of 7 D CTCF cKO Mice GSE38673

Organism: Mus musculus
Source: Enrichr library HDSigDB Mouse 2021
Set type: gene signatures collected for Huntington's disease research
Resource: https://www.hdinhd.org/

Genes (67):
- Pcdhb7 (protocadherin beta 7)
- Rprm (reprimo, TP53 dependent G2 arrest mediator candidate)
- Lypd6 (LY6/PLAUR domain containing 6)
- Pcdha11 (protocadherin alpha 11)
- Pcdha1 (protocadherin alpha 1)
- Slc6a4 (solute carrier family 6 (neurotransmitter transporter, serotonin), member 4)
- Pcdhb17 (protocadherin beta 17)
- Fezf2 (Fez family zinc finger 2)
- Pcdha10 (protocadherin alpha 10)
- Neurod6 (neurogenic differentiation 6)
- Ctcf (CCCTC-binding factor)
- Pcdha5 (protocadherin alpha 5)
- Ocrl (OCRL, inositol polyphosphate-5-phosphatase)
- Pcdhb15 (protocadherin beta 15)
- Nell1 (NEL-like 1)
- Ttc5 (tetratricopeptide repeat domain 5)
- Dpp8 (dipeptidylpeptidase 8)
- Tmem14a (transmembrane protein 14A)
- Etv1 (ets variant 1)
- Spock1 (sparc/osteonectin, cwcv and kazal-like domains proteoglycan 1)
- Islr2 (immunoglobulin superfamily containing leucine-rich repeat 2)
- Pcdhb18 (protocadherin beta 18)
- Pappa2 (pappalysin 2)
- Pcdha2 (protocadherin alpha 2)
- B3glct (beta-3-glucosyltransferase)
- Dennd6b (DENN domain containing 6B)
- Pcdha6 (protocadherin alpha 6)
- Hs6st2 (heparan sulfate 6-O-sulfotransferase 2)
- Ajm1 (apical junction component 1)
- Pcdhgb6 (protocadherin gamma subfamily B, 6)
- Trmt9b (tRNA methyltransferase 9B)
- Pcdhac1 (protocadherin alpha subfamily C, 1)
- Htr2a (5-hydroxytryptamine (serotonin) receptor 2A)
- Gnptab (N-acetylglucosamine-1-phosphate transferase, alpha and beta subunits)
- Snx19 (sorting nexin 19)
- Ostn (osteocrin)
- Pcdha8 (protocadherin alpha 8)
- Pcdha4b (protocadherin alpha 4B)
- Pcdha9 (protocadherin alpha 9)
- Pcdha7 (protocadherin alpha 7)
- Grm8 (glutamate receptor, metabotropic 8)
- Fam171a2 (family with sequence similarity 171, member A2)
- Slc18a2 (solute carrier family 18 (vesicular monoamine), member 2)
- Plpp5 (phospholipid phosphatase 5)
- Rabggta (Rab geranylgeranyl transferase, a subunit)
- Mrps2 (mitochondrial ribosomal protein S2)
- Pcdha3 (protocadherin alpha 3)
- Mrpl23 (mitochondrial ribosomal protein L23)
- Pcdhga11 (protocadherin gamma subfamily A, 11)
- Pcdhac2 (protocadherin alpha subfamily C, 2)
- Ccn2 (cellular communication network factor 2)
- Samd5 (sterile alpha motif domain containing 5)
- Cbln1 (cerebellin 1 precursor protein)
- Pcdhga3 (protocadherin gamma subfamily A, 3)
- Bcl11b (B cell leukemia/lymphoma 11B)
- Il1rapl2 (interleukin 1 receptor accessory protein-like 2)
- Tmem44 (transmembrane protein 44)
- Pcdhgb1 (protocadherin gamma subfamily B, 1)
- Trpv2 (transient receptor potential cation channel, subfamily V, member 2)
- Sulf2 (sulfatase 2)
- Kcnh1 (potassium voltage-gated channel, subfamily H (eag-related), member 1)
- Sstr2 (somatostatin receptor 2)
- Def8 (differentially expressed in FDCP 8)
- Mdp1 (magnesium-dependent phosphatase 1)
- Dennd4b (DENN domain containing 4B)
- Hhip (Hedgehog-interacting protein)
- Ndst3 (N-deacetylase/N-sulfotransferase (heparan glucosaminyl) 3)

Study: GSE38673
